Preparation Protocol Performance Smarter GSE131396 1
Mus musculus, Enrichr library RNAseq Automatic GEO Signatures Mouse

Study: GSE131396
Set type: genes differentially expressed between conditions of a GEO RNA-seq study

Up-regulated or higher (250):
Gtf3c3, B4galt4, Pgm2, Rhbdd1, Soat1, Vps4b, Ndufb3, Bnip3, Arpc2, Tbx3, Nedd1, Ints7, Casp8, Trmt1l, Dcaf8, Egln1, Gmppa, Sdhaf4, G0s2, Tmem237, S100a1, Stc1, Iars2, Pja2, Lamp2,
Reep5, Pex19, Rpl7, Mrpl30, Aldoc, Stag3, Mbnl2, GM21738, Pgk1, Tmsb10, Armh4, Fxyd6, Ncam1, Mgst3, Hck, Pdcl3, Nme7, Ccni, Dhrs7, Kif21b, Btg1, Bivm, Cstpp1, Otub2, Tle3,
Fblim1, Slc2a3, Tram1, Hes1, Wdfy1, Slc41a1, Cox5b, Armcx2, Tgm2, Rbm44, Ppp2r5a, Cnih4, Abi2, Wls, Gfpt2, Ctsl, Tmem183a, Egln3, Arl14ep, Orc4, Trappc6a, Creg1, Sdhc, Cryzl1, Ero1a,
Pcna-ps2, Fn1, Acbd3, Tiprl, Cops9, Bnip3l, Acp6, Add3, Sf3b1, Gli2, Pim1, Chac1, Prelid2, Prkra, Cyp39a1, Ccdc160, Dap, Stau2, Tpp2, Ccng2, Stra8, Pms1, Pdcd4, Erdr1x, Kit,
Tgfbi, Sccpdh, Rsph3a, Lyplal1, Sohlh2, Bcs1l, Bphl, A2m, Gpi1, Rpl31, Upp1, Prr13, Ldhb, Susd4, Smc1b, Rpgr, Apobec3, Capza1-ps1, Ormdl1, Eprs1, Nxph4, Fam174a, 2310009B15Rik, Card19, Ly75,
Nupr1, Top2b, Cfap126, P4ha1, Stradb, Elf3, Enpp5, Acadl, BC055324, Gpt2, Prxl2a, Coxfa4l2, Cab39l, Atp6v1h, Crot, Cop1, Cfl2, Gapdh, Pecr, Atf3, Clybl, Tcea1, Pbx1, Rab28, Dsel,
Xrcc5, Meioc, Eif5b, Stc2, Ccdc68, Lamc2, Calb2, Lars1, Fam162a, Jdp2, Mcm3, Kdm5b, Hax1, Vamp4, Slf1, Ddit3, Mmp11, Snx6, Rwdd3, Galm, Aldh18a1, Psat1, Ak3, Gskip, Ptbp2,
Asns, Rnf2, Farsb, Tmem35b, Klf4, Dmac2l, Gstm5, Fbxo28, H2-Ab1, Gm2a, Poglut2, Fh1, Cep170, Rras, Actr3, Wdr26, Slc1a4, Nxt2, Iqcb1, Rgs17, Tada1, Tcaf1, Tagln2, Vegfa, Fabp3,
Cobl, Plekhb2, Arl8a, Ift43, Ndufs1, Phkb, Hmgn3, Lactb2, Anxa2, Dgkd, Mef2b, Decr1, Ccdc90b, Nars1, Fam117b, Usp11, Tyw5, Dars1, Pctp, Agfg1, Drc8, Bhlhe40, Sh3bgrl, Arhgap29, Kdelr3,
Zbtb24, P4ha2, Ivns1abp, Osgepl1, Bag2, Orc2, Snrpe, Ube2f, Ift81, Lancl1, Dbi, Piwil4, Mff, Pycr1, Septin2, Mark1, Ptp4a1, Hibch, Asnsd1, Ube2t, Fzd7, Prmt8, Xlr4a, Hdac4, Tmem9

Down-regulated or lower (250):
Sycp1, Mat2a, Gm13147, Rpp25, Snx11, Eps8, Angptl4, Fkbp6, Senp2, Palld, Emb, Nlrp9b, Utp14a, Wdr74, Rex2, Pramel30, Zfp268, Pmel, Ing1, Foxh1, Slc7a7, Dnmt3l, Dok2, Abhd11, Tle4,
Ms4a6d, Cers4, Gpha2, Zfp697, Rassf9, Plekha4, Ebp, Prrc1, Zfp993, Aoah, Coprs, Styxl2, Gm5620, Mt4, Zfp1, Gm10780, Nxf3, Taf6, Lamp1, Ca2, Dll3, Mlana, Fam25a, Tfdp1, Sms,
Ago2, Aard, Castor1, Dctn6, Dppa3, L1td1, Usp26, Slc25a20, Gja1, GM21962, Zfp593, Apex1, Tex19.1, Aopep, Mrpl4, Parp9, Id1, Serpinb9b, Guk1, 2210409E12Rik, Tktl2, Zfp980, Rhox6, Naxd, Lamtor1,
Trh, Mrpl34, Mest, Nodal, Cphx1, Tgtp1, Lama5, Rhox5, Nphs1, Eif2s3y, Nqo1, Dpys, Cldn6, Wdr20rt, Nrg1, Ap1m2, Slc25a4, Mcoln1, Apela, Uox, Cyct, Mak16, Calcoco2, Sfmbt2, Id3,
Dusp6, Atpaf2, Arl14epl, Gid8, Tmem40, Aire, Odc1, Slc25a15, Coa7, Pin1, Fam32a, Fnta, Gins4, Nubp2, Ckap2, Psors1c2, Fat1, Plpbp, Nme4, Lrpap1, Bmp4, Rpl3-ps1, Zmat4, Cd63, Gpr4,
Elobl, Zfp978, Hmgcs1, Rpl10l, Zp3, Ddx3y, Gpat4, Pim2, Uty, Ltbp4, Fgfbp1, Pnpla8, Pgap6, Esrp1, 2610528J11Rik, Hmgxb4, Folr1, Ndor1, Clpp, Gpa33, Reg2, Klhl13, Ubxn8, Gm42669, Smim40-ps,
Hsd17b14, Gm14150, Champ1, Nlrp4f, Bspry, Gm2098, Sumo3, Myc, Cd24a, Zfp987, Zbtb8a, Ube2l6, Smpdl3b, Serpina3m, Ctnnal1, Pithd1, Gm14412, Atf1, Lgals9, Mif4gd, Hgsnat, Zbtb35, Rarg, Msrb2, Gpx2,
Rfng, Cars2, Nr0b1, Znrd2, Rhox9, Slc20a1, Ercc4, Liph, Pmm1, Dppa2, Mrps12, Ushbp1, Cdc40, Mindy1, Ankrd10, Mrps30, Nav2, Ahcy, Ifitm3, Smoc1, Pramel6, Mfap1b, Rigi, Crlf1, Eif3j1,
Dnase2a, Tma16, Eif3s6-ps2, Chrna9, Ash2l, Slc25a38, Dnmt3a, Crmp1, Psmb10, Adrb3, Emc8, Ostc, Tmem45a, Morc1, Hspb1, Yrdc, Hacd2, Dctd, Mep1b, Aadac, Endog, Dnmt3b, Apobec2, Gtse1, Bbs2,
Irgm1, Zfp981, Gm9742, Prss50, Dhcr24, Abcb1a, Tex15, Cd96, Khdc3, Krt42, Slc61a1, 4833420G17Rik, Cdca7, Nmi, Pramel7, Gm13230, Tpk1, Slc5a11, Arxes1, Tgtp2, Pla2g10, Clmp, Zfp600, Timm44, Ifi35
